Organism: Homo sapiens
Source: Enrichr library LINCS L1000 Chem Pert
Set type: genes differentially expressed after treatment with a drug or compound
Resource: https://clue.io/

Up-regulated or higher (24):
- DNAJB1 (DnaJ heat shock protein family (Hsp40) member B1)
- DDIT4 (DNA damage inducible transcript 4)
- VAV3 (vav guanine nucleotide exchange factor 3)
- ROBO1 (roundabout guidance receptor 1)
- MAGEA6 (MAGE family member A6)
- SRGN (serglycin)
- HSPH1 (heat shock protein family H (Hsp110) member 1)
- IER5 (immediate early response 5)
- HSPA8 (heat shock protein family A (Hsp70) member 8)
- PLCB4 (phospholipase C beta 4)
- HSPB1 (heat shock protein family B (small) member 1)
- HMOX1 (heme oxygenase 1)
- MME (membrane metalloendopeptidase)
- HSPA6 (heat shock protein family A (Hsp70) member 6)
- CHORDC1 (cysteine and histidine rich domain containing 1)
- E2F2 (E2F transcription factor 2)
- CLU (clusterin)
- DDIT3 (DNA damage inducible transcript 3)
- PLPP3 (phospholipid phosphatase 3)
- HSP90AB1 (heat shock protein 90 alpha family class B member 1)
- CPS1 (carbamoyl-phosphate synthase 1)
- SYT1 (synaptotagmin 1)
- BAG3 (BAG cochaperone 3)
- TENT5A (terminal nucleotidyltransferase 5A)

Down-regulated or lower (20):
ATP6V0E1, CADM1, CCNE2, DHRS2, ERBB2, GNAI1, GPX3, HES1, ID2, IER3, MALL, MAMLD1, MGP, PMM2, PXDN, RHOV, S100A7, SCD, SDC1, TNFSF10

Set: LJP006 SKBR3 3H-radicicol-0.37
